Gene list: CLTA
Species: Homo sapiens
Database: Harmonizome dataset CM4AI KOLF21J CRISPRi Gene Perturbation Atlas
Description: clathrin, light chain A. Clathrin is a large, soluble protein composed of heavy and light chains. It functions as the main structural component of the lattice-type cytoplasmic face of coated pits and vesicles which entrap specific macromolecules during receptor-mediated endocytosis. This gene encodes one of two clathrin light chain proteins which are believed to function as regulatory elements. Alternative splicing results in multiple transcript variants. Related pseudogenes have been identified on chromosomes 8 and 12. [provided by RefSeq, May 2010] (NCBI Entrez Gene Database, 1211)
Set type: gene perturbation
Association: gene-gene perturbation associations by differential expression of gene A following perturbation of gene B
Measurement: gene expression by RNA-seq

Increased expression (239):
PGBDF, HAS1, C3orf22, C1orf141, EDDM3B, OR2AJ1, CPB1, ANKK1, KYNU, GMNC, THRSP, SHCBP1L, NCF1, CCNB3, TNFSF15, SLC25A41, DMRTC1B, ASB12, SCNN1G, TAS2R1, MFAP5, B3GNT6, DIO3, TAS2R13, NLRP6,
AOC1, LANCL3, CEACAM20, OR51I2, OR51I1, DNAH8, MMP13, MMP10, C5orf46, CLEC2A, TRPC5OS, GSTT2, GAD2, TMEM132C, SPAG8, KRTAP5-5, RNASE8, SMCO3, NPR3, ANXA1, SPEGNB, IQCF3, ADRB1, OR1C1, FOXC2,
DOK7, OR51M1, GATA5, LRRC72, GTSF1, IQCF1, SLC1A7, EXOC1L, LOC124903372, MYMK, LY6L, H2BW2, CABCOCO1, CCDC198, TAF9B, CEACAM8, CDK5R2, MYOC, TFEC, TSSK4, CCDC116, RHOXF2B, PARP3, NPAP1, RXFP2,
GNLY, CELF6, TEX13B, HBA2, ZNF436, IL6, OR2AT4, MEOX1, ITK, PTPRC, PRB4, NKX2-6, SECTM1, ACTL10, ZNF662, COX7B2, CTAGE9, KLHL6, CERKL, PRSS33, RFPL1, INCA1, CDH17, LHX2, ODAM,
CYP2D6, LRRC25, KRT15, B4GALNT1, B4GALNT2, TF, CHI3L2, C2CD4B, GABRR1, COL17A1, CYP24A1, ALDH3B2, TEX12, ZC3H11D, LCN1, AQP7, SCML4, PRAMEF12, ORM2, DEFB135, TEKT1, CHAT, PRAP1, GCNT3, TMEM156,
TMEM45B, MGP, DMRTC1, SYTL4, SLC17A6, LAMB3, WFDC10A, MEPE, C1orf105, RIPK3, ACTR3C, SPDYE2B, IFNK, LY6G6C, MAGEA9B, SERPINB2, PLA2G2C, PPP1R3A, TMPRSS13, RNF212B, SHISA5, AOC2, RPL11, ZFP91, RMDN3,
VASH2, TNFRSF18, KLK5, SDS, RILPL1, POLR3H, TMEM248, MRPL4, ZNF350, MUSTN1, BARX1, CFAP119, IFIT2, LRRC43, NR4A3, NWD1, SPEF1, SMIM24, THAP9, SUGCT, SSBP1, QPCTL, ADAMTS6, GIT2, ARV1,
LMO4, ASNSD1, PGM2, UBR3, RABAC1, BCL11B, ENY2, ONECUT2, MSX1, IDUA, ANKRD34A, SCN10A, RPL6, PPL, BICDL1, TMEM167A, HEBP2, PPP1R14C, P2RX2, S100A10, TPM4, HSPA12B, SHOX, DOC2A, RIPK1,
RTN4RL1, COA7, ZNF84, CLDN6, MET, MTHFD1L, LEPR, UBE2S, RBM17, SLC16A1, PRDX1, ZNF599, NQO1, RPS15, BCL2L10, SMAD4, TZMP1, KRTCAP2, MGAT2, ZNF215, DIPK1A, ATP6V1F, ZNF157, MLEC, TPPP2,
CYS1, LAMP5, NFAT5, AP3M1, ID2, DONSON, CPSF2, PGAP4, MMP24OS, ARFIP1, BEST4, KCND2, TMEM63A, CRIP1

Decreased expression (142):
OPRM1 LEF1 CLTA GRIN3A CR1 DEF6 TMPRSS7 OXT C11orf91 DDX4 TBC1D28 EXTL1 P2RX7 CCDC154 ZNF365 PCP4L1 GJD2 CACNG3 DNAAF1 BTC NOD2 CHRND XCL1 SLC6A2 SLC39A5
UNC45B KIRREL2 OR2A25 IRF2-DT TPTE RASAL3 NXPH3 CTSS GSTT4 OPRL1 CPHXL IHO1 KCNA7 SLC22A24 GPRC6A C2CD4D STYXL2 NOX3 MEIOSIN NR1D1 CD200R1 CASR PNPLA4 DNAJC12 ADAM32
GEMIN7 EFCAB5 CMTR1 NRDC HAUS3 MTARC1 PPM1E PJA2 NACC1 A2ML1 IL17RC RABL2A TMEM154 TSPAN15 STRIP1 SCRN3 ITPRIPL2 PRRC2B PDLIM7 ANKIB1 ANKRD30BL SH3BP5L TRIM26 C11orf96 SHC4
GALNT9 RASGRF1 ZFYVE16 TGFBI TCERG1 MROH6 SPRYD7 ZSCAN26 IFT52 NKX1-2 PLA2G4A WASL ADAM22 BRINP2 CEP19 RBM20 AGA-DT RAB7B SFRP4 RIN1 ACSS2 WNT4 CASTOR1 ESYT3 CACNA2D1
GTPBP3 PLPPR4 ACOT2 YBX3 CSGALNACT1 TMEM185A PANX2 VCPIP1 SPACDR TRABD2B TFR2 CDCA7L FBRS SLC25A33 GULP1 THADA CACUL1 ESPL1 CCDC158 B4GALNT4 NPEPPS MTRES1 FANCD2 RRP1 FAM156A
IKZF3 CDK17 RAB8A MINDY1 RAB22A HECA SPSB1 TMEM52 ILKAP RAC2 QSOX2 SFSWAP HTRA2 GCC2 PCNX1 KAT6A GLDN
